# CGGBP1

Organism: Homo sapiens
Source: CM4AI KOLF21J CRISPRi Gene Perturbation Atlas, Harmonizome

Up-regulated genes (254):
PRR15L, IL22RA1, SMIM45, CST11, CBLIF, FCN1, WEE2, ITIH6, AGFG1, ZFP69B, PSMA8, NPIPB9, CRYBB3, DPEP2NB, PLXNC1, TRIM4, TNK1, ADRA2A, KIF5A, LPIN1, FBXO40, CYBA, APOL6, GPBP1, KIAA1210,
CROCC2, SLC23A1, SIM1, SCYL3, CHAT, OR6C68, UGT1A7, OR1L8, SBSPON, OR52P1, CATSPERZ, RRAD, CABP7, NDUFV2, MIA, ANKRD20A1, KLK7, ADRB2, FOXN4, GATA1, LEPROTL1, PIGF, SKOR2, ADGRF5, TCF21,
CCDC154, SESN2, GNGT2, ERVW-1, ZNF471, SLC22A3, TRIM2, SCN2B, PKP2, MS4A14, MMP12, TRMT112, KCNJ9, RANBP2, LCN1, RHOBTB1, TLR4, GBP6, GOLGA7B, IL6, FATE1, DLX3, CYP26C1, EPS8, ERMP1,
CPSF6, TZMP1, RNASE1, PSORS1C1, CMTM2, TLR7, MEIOB, FXYD3, HES5, PGR, MRLN, GDA, ARPIN, ASTN1, ISL2, PTPRO, ZAR1, REELD1, NSG2, CEACAM20, NDUFB6, POPDC2, SHBG, FOLR1, SSMEM1,
TYK2, PWWP4, GMCL2, PPP1R3G, CD19, GCNT3, PLEKHG7, TMPRSS13, ASIC3, MDFIC, TG, GPAT2, NKX2-2, UBQLN2, POLK, MTHFD2, TRPM5, PCDHGB4, ANKRD53, DUSP15, OLA1, CRYGN, GGCT, ABCC12, SLC30A2,
EMP1, SLITRK3, HTRA4, MYO1A, GIMAP4, PDE7B, CBY2, ATP8B4, HMGB4, KLLN, DEGS2, ATP2A1, SNAI2, GTF3C2, EFCAB12, NHLH2, AQP8, EPHA10, ABO, ANKK1, RIIAD1, RAB20, HSF4, ZNF722, TMEM234,
SIRT6, CHURC1, BRF2, GCSAM, ZFP57, EDDM13, CFAP157, DNAAF3, VSTM1, ZNF248, SMYD1, NANOS3, UGT3A2, IL12RB1, ZNF575, TRIM77, FBF1, IL16, SULT1A4, ZNF585A, NLGN1, GMFG, APOE, ENTPD8, PPEF2,
ZNF549, TRIM55, GLT1D1, DIRAS2, REV1, NR4A3, DMRTB1, RBBP8NL, CHI3L1, TMEM255A, NUPR1, ACAD8, ALLC, TLE1, SEPTIN12, P2RX2, CXCL11, ZBED6, CCDC117, HPCAL1, SERPINB8, MET, MON1B, LGR4, PRR20G,
UPK1B, UGP2, NDRG3, NAT16, PLCB4, ROPN1, TBX20, TMPRSS15, A3GALT2, ACBD6, OR7D2, CYP2F1, LRRK1, SYTL4, PDK4, PLEKHG4, DNAJB13, KCNJ16, TDO2, PTHLH, TMEM233, HBZ, GPR160, EIF2S2, TK1,
TREML1, SP100, LY9, EPX, TMEM163, ADAM20, TEX11, RERG, MEIS1, SLTM, GALM, DERPC, BCO1, TMEM132C, LYZ, ZFYVE19, PRICKLE4, RETN, CILK1, CABP4, FRG2C, TDRD1, RTL5, FGF10, TNFSF9,
BEST1, TBL2, LAMB4, TFPT
